# RP11-553K8.5-ASO_G0261573_AD_04-DEGs

Organism: Homo sapiens
Source: Enrichr library FANTOM6 lncRNA KD DEGs
Set type: genes differentially expressed after knockdown, knockout, mutation or overexpression of the named gene
Resource: https://fantom.gsc.riken.jp/6/

Up-regulated or higher (1270):
LOC107984948 ZBTB5 RBM43 MXI1 RGS14 ZNF671 NUDT16-DT TPRG1L PHF7 LINC02202 WWP1 NHLRC1 DGKE HERC6 SAMD9 HDAC9 IMPA1 ATP6V1C1 LTK HDAC4-AS1 TRMT5 CHROMR HLA-K FAM131C TLCD5
LINC02175 MAPDA SMO ZCCHC9 RETSAT MIR4664 EDA2R MMP1 EVI2A ZBTB41 PRANCR DEF6 ST7-AS1 UBLCP1 PKD1L2 PLAAT4 TNNT1 GCAWKR ZCWPW1 CYP27A1 CIMAP1B GMFG RN7SL521P GTF2B NLRP10
NUDT16L2P MCAM MELTF CAPN10-DT ZNF267 FAM89A EFCAB5 ARHGEF28 RAC2 TGFB2 CLDN12 SLC23A3 GCC2 MRPL20-AS1 EPOR SLFN12 CRYM TMEM38A RPL13AP20 SHFL SLC35E4 LGALS8 SNCG PRCD C22orf15
HLA-A FOSL2-AS1 TGFBRAP1 THAP6 ZNF577 NCKAP5-AS2 POPDC3 MMP14 DPP3-DT DNAJC9-AS1 IRAK2 POLR2A TMEM30A-DT INPPL1 CD82 LOC105371730 SLC35F2 IL7R ARTN RHEBL1 LINC02985 RHBDF2 SDCBP2 IFI30 PGBD4
ZBED8L TDP2 MYL12-AS1 BTG3 CEP120 CLN8 MOAP1 BBIP1 THAP10 RBM33-DT USP18 RPS6KA1 ZNF483 CDNF ULBP2 TMCO6 MIR4519 ZC3H12A SIGLEC15 OCIAD2 NABP1 LOC105378305 KYNU ENPP4 DDX60L
RBM27 CYLD PANX2 EEF1A2 B3GNT2 ZNF782 MAP3K4-AS1 IFI6 ERV3-1-ZNF117 TAF1A-AS1 RDH14 TRAF1 TFAM TSC22D1 TBK1 ATP6AP1-DT PARP14 CEP19 RNU6-450P RNF213 FKBP4 HLA-E UBE2D1 RAB2B PTPN12
RAB20 LINC01679 APOL1 SH3BP1 NEK9 ZNF578 DLL1 ESRRA KCNK1 SLC39A8 CCDC68 BMP4 SYCE1L SIAE GAN NRROS PIGV LNCOG NUP50-DT NDUFV2-AS1 USP44 SDSL ZNF528-AS1 POMC STAT5A
LINC01003 SNORA52 FGD4 ITPRIPL1 KCNJ8 CXCL3 MX1 CLCN4 POLG2 RND3 C1QTNF5 PNPLA4 FAM149B1 EIF5A2 PTGIR HOXC11 PIK3CD CCDC122 ZBTB10 NECAP2 IFIT1 RIOX1 LINC02535 GAA TMEM35B
SDCBP HAAO SPESP1 BLOC1S4 TMEM72-AS1 ZC3H12C FAM107A LYSMD2 AJUBA TARS2 LEKR1 LACC1 THBS4 APCDD1L-DT CDC37L1 FAM117B RARRES2 JAK3 CYP2U1 DBNDD2 PCAT6 HLA-B EGLN1 KAT2A OSTM1
INA TMEM42 STRIP2 LTO1 FTL TMEM59L SAMHD1 CSRNP2 ZNF23 SMC2-DT MIR762HG HDX STXBP5-AS1 SPATA18 MAP3K2 MEN1 LYSET MAFK MEIG1 SLC66A1 IL15RA TOLLIP-DT PLAC9P1 PSMB8 FILIP1L
ANAPC13 LOC100288175 SRD5A3 RINL TOMM34 PLK2 ABCA7 FRAT1 PARP12 TAP1 ARSD SLC31A2 ASAH2B EPM2A-DT C16orf95-DT ZNF513 TMCC1-DT SAT1 NR0B1 COA5 FAM174A ACADVL ADGRF3 CARD6 VGF
TSEN54 MOCS2-DT PCYOX1L UHMK1 PLEK2 G0S2 GMIP SBNO1-AS1 WHSC1L2P TRIM6-TRIM34 TAP2 SHISA5 TSBP1-AS1 SLC7A11 ELL2 ABL2 SQOR IP6K3 LINC00847 ZFYVE27 UTP3 OAS1 CD55 SETDB2 PPIF
PIGP TRIM4 ACAP1 UBE2L6 TMEM217 DDR1 BEX2 PLEKHB2 SAMD8 CYB5R1 SOD2 KIF6 STPG1 PINLYP B4GALNT1 PPP3CA-DT LIF RSAD2 JKAMP ITGA7 PCLO ANKLE1 TRIM21 AMIGO2 ANKRD29
OTULINL UGT3A2 STX11 ZNF691 JUNB MANCR NECAB3 SERPINB9 ISG20 PLEKHA4 ALDH5A1 CHMP7 CBL SNHG26 DNAJB9 HEXB TFR2 CYP2S1 MSANTD4 CRIP2 MARCHF2 STK16 PPM1A TALDO1 GABARAPL1
LINC00278 XPC CCN1 CTSO SPATA1 CMAS PRDM4 LOC105374811 PEX11A SGTB CXCL1 LOC105374003 GCLM PTPRR FAHD2B HOXB13 SLC25A27 GLDN PHACTR2 ZNF264 VIRMA-DT KLF5 CDO1 SPRING1 TNS2-AS1
DDX59-AS1 NETO1 NPAS1 RABL2A TRPC1 SPHK1 LOC100507156 IRF1 MTCL3 CHD1-DT CREG1 NUP153-AS1 SCARF2 GDF1 NPIPB2 LINC01089 PNPO FBXO32 CFAP418-AS1 CATIP-AS1 EGFL7 ARRDC2 FAM171A2 TRIM38 TTC21A
LINC01271 GRIK5 SDHAF4 ZNF169 THNSL2 SPP1 NYAP1 CACNA2D4 ELOVL4 NEURL2 RN7SKP11 SCAMP1-AS1 LUCAT1 KIF5A PLIN2 LOC101927055 ZNF697 PDPN TACC1 NIFK-AS1 TRIM14 SMG8 IDNK PAXIP1 ZNF226
EFL1 MSC AP1AR GADD45A CTCF-DT LINC02762 LOC124900254 KLHL11 TMEM132A FOXL2NB HAGHL BNC1 ZNF774 INKA2-AS1 CCL2 SNHG28 AP1G2 CLIP3 NKX2-6 CADM4 BCL6 PRSS3 DDX60 LRP12 ZNF620
NEXN-AS1 EIF4EBP3 TICAM1 NINJ1 ZNF790 PLCG2 RAB3IP NFKBIZ IFIT5 IFIT3 AGBL3 ZNF852 ZNF582-DT CCDC169-SOHLH2 PHYH FSTL3 PELATON SYNGR3 WASL-DT DTX3L RPL32P3 CELSR2 GPSM3 WBP2 TRIB1
ZBTB43 POLD4 IL32 TSGA10 EDRF1-DT STEAP2 LOC644656 LAPTM5 QPCT PTGR1 CIART CSF2 FXR2 ZNF561-AS1 MATCAP2 ZNF22-AS1 VSIG10L MIR191 AMIGO1 DBNDD1 DYNLT2 ORAI3 PLSCR1 ESF1 TNFSF13
IL11 SINHCAF ACTMAP ARVCF RSPO3 BIRC3 TESK1 CD68 WNT3 CD163L1 KANSL1L OTUD3 PLPP2 FCHO1 SCG5 LAP3 ZNF528 ZNF667 RTP4 LRRC75B FERMT3 CHST2 DDIT4L EXPH5 PROB1
PRDM8 WEE2-AS1 ATG13 ZNFX1 BDNF-AS ERICH5 TRMT10C ERAP2 RGPD2 FAXC GTF3C3 TPRA1 ZNF382 METTL27 ZNF747-DT SALL2 CERS1 GCLC TINAGL1 UQCC5 JMY SPR RFK CGAS TCEAL7
ZNF711 FES ERCC6L2-AS1 EID2B ADRB2 RRN3P2 GGPS1 PLS3-AS1 C1orf74 CIBAR2 C10orf88B PPP1CB-DT OXSM NOTCH2 RANBP3-DT ADAT1 TTC4 VAMP2 CYB5D2 DHX58 INTS5 INPP5J GGT1 PSMB9 VSTM5
LRRC37A5P KCND1 OXCT2 WDR31 APLF LINC00707 RFX5 OSER1-DT TMEM70 LOC105376805 CA11 TUFT1 TMEM38B DNAJC18 LOC101928160 XAF1 RNF135 NKAPL COSMOC SLC6A15 IL6ST-DT ZNF493 LATS2 ZMIZ1-AS1 EDN1
XTBD1 TRMT1L RASIP1 CCDC69 RMND5A RUNDC3A PURPL ZSCAN32 NFE2L3 GSTM3 CLDN23 FAM24B ANKRD37 CYP2J2 RSRP1 PPID DNAJC3-DT HOXA11-AS EPHA2 SLC49A4 NFKBIE GJD3 PDLIM4 FBXL6 SBNO1
EIF4A2 SMIM14 ICAM5 SDCBP2-AS1 CFB FBXL20 MGST2 ZNF300P1 STAT1 TRAM2-AS1 ATP6V1B2 FAM50B RND2 RAB29 LINC01535 OXLD1 RPL23P2 THSD1 MRNIP-DT ESM1 ZNF433 ASPHD2 CTSS LINC01128 LOC102723834
CCDC102A WHAMM RPS6KA5 MHENCR STBD1 CFAP263 ADCY4 RIDA STK32A MIF4GD VWA5A GMPR LOC101927609 PLEKHA1 ZNF844 C1orf115 KDM5C ERO1B RIGI LOC101927476 LOC100419928 GPRASP2 LINC00857 ZNF19 RHOF
TAF4B ODAD3 ATP6V0B PSMG3-AS1 CYB5A ZDHHC12-DT ARRDC1 CDC20-DT MST1 LOC105373383 KRABD5 ZNF619 NKIRAS1 MED18 FAM91A1 ACOX2 CALCOCO1 NKRF TIFA ZNF354B ZNF662 CCHCR1 SERPINB2 STOM LGALS3BP
DGKG ZNF311 KLHL21 S100A3 MYOZ3 TMEM116 PM20D2 PRRT1 TMEM41A COXFA4L3 CTC-338M12.4 SLC22A4 STAP2 FUNDC1 IL12A MIR4514 ZNF670-ZNF695 SP140 TMEM35A SBK3 BATF2 CFAP68 LRP2BP NAPRT FOXN3-AS1
IER3 DKK1 VMP1 DOCK9 ACP5 FHDC1 PLAAT3 CXCL2 PCMTD1 TRIM7-AS2 UQCC6 LINC00452 OXSR1 FAIM2 FMOD FABP4 MPP4 FRMPD4 NFRKB IL27RA NFKBIA BECN1 MIR1538 IRF9 PARP3
ZNF621 APOE LOC100130111 IFIH1 ZNF780A GPR199P HLA-L GHDC PNMA8A ADAR EML2-AS1 ANKRD1 HSPH1 LINC01970 CNBD2 ZNF28 CSTF3-DT DPY19L3-DT BEX1 SPIN3 THUMPD3-AS1 ERV3-1 PRMT3 ZEB1-AS1 INMT-MINDY4
ZNF391 ZNF316 CCS KLHL5 BPGM CDK13-DT IFT46 SLU7 STX3 SP110 SLC19A2 CABYR PRR5L OAS2 TNFRSF10D ABHD8 MRS2 MR1 LZTS3 SLFN5 CHMP5 FKRP IFI27 PAQR3 ST6GAL1
PPFIBP2 GARIN5B ZNF354A HTATIP2 RHBDD3 FBXL8 SNAPC1 COA6-AS1 MAPKAPK5-AS1 TMEM171 TRGV7 NUAK1 RWDD3-DT UNC5B-AS1 HSPA1L SNHG21 AKR1C1 HAGH ZNF225-AS1 MAOA RPP25 ZNF709 SAV1 SEC61G-DT DYRK3
LINC00863 CCDC169 LIMD2 HCG27 BSN-DT NACAD NDRG2 S1PR1 DDX3Y SOHLH2 IFI44L ZNF365 SPINDOC GSTM5 PPP1R26-AS1 LAMB3 DGKI ALS2CL PAXIP1-DT NEXN OTUD1 PSMB8-AS1 LAMTOR5-AS1 NIPSNAP3B GNG11
CHMP1B ZSCAN18 ROBO4 TTC12 RTN2 METTL23 SLC41A1 TMEM140 MIR378D2HG EFNB3 CXCL8 CDPF1 IKZF5 AMOTL2 CXCL5 NCOA7 CLDN1 ARL14EP ICAM1 MAFF NEURL1 LOC124903002 LRRC61 EXOSC10-AS1 ANKRD13C-DT
MPZ TYMP LGALSL UBAC2-AS1 PAQR5-DT MARS2 NBEAP2 HCLS1 ABHD4 CGB7 CCDC184 ZMIZ2 ALAS1 PATL2 C1orf56 MARCHF9 PNP CCPG1 SLC15A3 QNG1 GIPC2 IFITM1 SMIM43 FAM86C1P LINC02104
LGALS9 PEX1 LINC01023 PFKFB2 NRXN2 LINC00472 FUCA1 SAMD9L TNFRSF10C RAB11FIP1 PURG RICTOR NMRAL2P TRIM6 SMIM3 HSD11B1L VPS37D ZNF425 C10orf88 RAB32 FRMD6-AS2 LONRF3 SLC9A3-OT1 ARMH1 TWNK
HMGB3P6 MMP3 CTC1 LINC00243 PRMT9 ZNF385A PIK3IP1-DT HOMEZ EPSTI1 ETNK2 EXOC8 RSPH3 ARHGEF15 DEDD2 ROBO3 POGLUT1 TLE6 LINC03011 CXCL6 CNNM4 ZNF677 DDI2 TWF2-DT SLC3A2 HSF2
RBPMS-AS1 GPR85 MUC12-AS1 OLFML1 MLKL IL6 UGDH SLC46A3 TXNRD1 MINCR ZDBF2 DDX28 OSGIN2 LINC01376 THEMIS2 RASGRF1 IFI35 C16orf46 HOTAIR LYRM9 APBA3 RBM24 ABHD14B ZCCHC18 TMIGD3
UBALD2 CFD CEMIP2 CMPK2 AMZ2 TRIM34 MAFG ZNF438 AFTPH ZNF232 ZNF462 LINC03014 CCDC71L FAM167B WASHC2FP CMTR1 XPA MAP1LC3A TNFAIP3 CDA HBEGF SQSTM1 ISG15 KLHL2 PARP9
INMT FBXO6 LOC101928198 EIF2AK2 IFI44 NOCT IRF7 BEX4 KCNE4 ZFAND4 GLOD4 GPR68 CCNA1 OSGEPL1 RGL2 PGM2 SERP2 MT1F PLA2G12A AKAP3 ARRDC1-AS1 IER5 PAK2 URGCP VPS37B
RPS4XP16 LINC01291 PMAIP1 BEST1 PPME1 SNAPC2 KICS2 HMMR HSF4 PPP3CB-AS1 GAS6-DT TRIM36 RBM47 ZNF625 SLC1A1 SH2D6 CCDC24 HERC5 HMGXB3 RIPK3 C3 ZNF594 BHMT2 ZKSCAN3 RELB
SRGAP3 RNU6-925P TRIM61 PDXP ZNF225 DEPDC1 RNF6 ASB5 ABHD6 ANKRD10 HES7 SLC25A28 EPDR1 PTPRH PFN4 RASGRP2 REC8 NFKB2 SMIM19 ZNF610 TRIM69 TMEM71 STAT4-AS1 ACBD4 SEPSECS
OAS3 OPTN CYGB ZKSCAN8 FLRT3 WASL RRAD UTP25 UNC93B1 ZBED5-AS1 AHSA1 CPEB1 ENC1 LOC642361 CUZD1 LINC02381 ANKRA2 SLC4A2 PNPT1 RAMP2 FRAT2 LPXN PDPR GPX3 DRC10
MTFMT ZNF436-AS1 AMZ1 RNF149 FXYD1 TNFRSF10A-DT ZNF589 CSGALNACT2 GPR162 SLC45A1 CNNM1 TMEM202-AS1 TRIM16L GGT5 ZNF567 AIRIM AGPAT2 SLC35E3 MTG2 SDHAP3 RBM26-AS1 ZNF433-AS1 GPR137B ADAP2 ETS1
SRSF5 RIPK2 NKX3-1 DNAAF2 APOL6 AGTRAP PAIP2B TNFAIP2 SERPINB10 EIF3J-DT DNAH11 MSANTD2-AS1 AGBL2 LINC02482 GPR37 LACTB2 ZBTB25 PPP1R13L SIK1 CEND1 METTL25B LOC730183 PLA2G4C CREBRF RAB9A
CRYZ SYT11 PSG8-AS1 CATSPER1 CD40 HLA-F RNF19B MT1L ZNF860 F7 FBN1-DT ZNF563 LHB SLC43A3 COQ8A NPC1 CDKL3 MX2 TSKU LINC02609 GNPDA1 CTSF ADAM32 CD22 ARL8A
HPSE HSBP1L1 C1S LASP1NB RNF139-DT DOK4 MDGA1 S100A13 PTGR2 PLEKHN1 INTS6-AS1 OSGIN1 RNF103 GFAP SPAG1 MYD88 ABCC3 WDR54 CHST11 EPHX2 TRIM52 SLC33A2 LOC101927727 ASH1L-AS1 DUS4L
TREX1 PPP1R15A TRIM22 GBP1 LOC124905013 MIR5091 ERN1 DMAC1 USP45 ZNF468 IL33R IFIT2 GLB1L COQ10A NEDD4L LY6S-AS1 HERPUD2-AS1 LINC00839 GSTZ1 BDKRB1 SRXN1 ZNF776 NOX5 PELI1 LINC02432
KCNA3 PALM3 NQO1 BAZ1A-AS1 RN7SL111P ZNF236-DT ZCWPW2 ZC3H6 TUBG2 C6orf52 RPP25L LINC02561 LINC00189 CES2 FNBP1L PSORS1C1 ANKEF1 PARS2 HELZ2 PARP10 MISFA PCF11 FAM117A FOXQ1 HDHD3
CCL26 CCT8 MRM3 ZNF200 SERHL2 CNFN GTF2H5 REEP2 RENBP ADPRH XDH PIGF SPACA9 FMNL1 TRAPPC6A FAM171B MORN4 TRGV8 FBXO44 ERICH6-AS1

Down-regulated or lower (1988):
ANAPC5 SH3BGRL TNRC18 UBE3B RNF144A KLHL18 ATP2B4 UBTD2 STRADA RAB36 WDFY2 IVD NHSL1 TET1 HOXA13 BBS9 PLPP3 COG4 MITF RRP7A ODAD2 RFC3 PSMD14 ME3 CARS2
DNM3 RBMXL1 GOLGA4 PYGB TBCA MACROD1 XRCC4 LTBP1 PRKCA CCDC167 FIBIN ZFAT ENTPD6 ADAMTS14 LRCH4 WDHD1 WDPCP VSTM4 GRIA1 ADAMTS2 PLAT DOP1A NPAS2 ENDOV GMDS
SRC SCFD2 CDK14 IRAK1BP1 GRB10 NFIX PIK3R3 ACOT7 H2AC13 DEAF1 DDIT4 SUGP2 LRRC23 GJA1 DHCR7 BOLA1 YIF1A IGF1R FAM20C CSTPP1 DNMT3A NFIB BMERB1 FGD6 HIBCH
CYB561 TRIB3 ZNF746 GLIS2 CFDP1 CNTRL IRS1 NR2F1-AS1 FARP1 GNAS-AS1 UNC5B GPX8 TIMM13 FBRSL1 ZNF70 SIK3 ZNF410 SLC41A3 ARSJ FOXN3 SLC5A3 PPA2 C1orf21 MCPH1 SEMA5A
PHKA1 TIMCC MLH1 SNED1 ZNF30 DENND3 MTHFD2 NME4 H4C11 RAP1GDS1 ITPR3 STOML1 PDXDC2P SLC27A1 ANO6 MBP FANCG MAVS MICAL2 CNN2 EXOSC7 RBM6 CKMT2-AS1 POLR3B ZNF536
NR2C2AP SLC66A3 GALNT14 SLC39A14 DNAL1 SFRP1 VCL PRKY POLR2J4 PLXNA3 EXT1 IDUA SERPINE2 ARHGDIA SOX11 SCD TM7SF2 PDGFD CALM3 SPPL2B PC SNAI3-AS1 STK3 CHRM3 LRRCC1
SALL1 MAN1A2 TTC39C ZNF407 H1-0 LOC652276 GAB2 MTHFD1L FIRRM LINC00106 CENPH ARHGAP21 TCOF1 CCDC171 GOLGA8A ABCC4 HOOK2 IQCB1 PITX1 SCN8A CDKL1 PROSER3 ANO10 ZSCAN5A ZBTB48
PDE5A TUG1 YJEFN3 ANGPT1 ODF2 REXO5 PLAC9 PPP2R3A TAF1 EGFR POR GGA1 SIX5 ACTG1 HMGCS1 CRPPA NUDT3 RPS6KA2 HOXD11 MAPKBP1 ZFYVE28 MTMR12 E2F8 LDLR SNORA38
WDR20 MLPH DLGAP4 AMBRA1 GNAQ TMEM51 KIAA0586 ABR RALGAPA1 MTSS2 AKNA MIOS PRKD1 SCLT1 ZHX1 CDK2AP1 RGS2 RAB11FIP3 ACTA2 ACAT2 IGF2BP2 SNAI2 DNMT1 ANAPC10 SSX2IP
ADAM33 MARK3 PDIA5 SLC1A2 MED15 PAX3 SSBP3 ZNF628 LAMA1 WASF3 NAA35 PPARG SYNJ2 LIMCH1 CUEDC1 RECQL4 FAM53B RRBP1 ACTG2 TIAM2 ZFYVE1 GNA11 TRIP12 CSMD2 CEP70
SOX6 MYO1E CTSC MXRA5 HAUS4 CEP131 ZNF235 LRRFIP1 OSBPL6 CDC14B CAPN15 PEMT NLGN1 SCN9A TCF19 P4HTM FOXP1 ECPAS ZCCHC7 GYPC GMPPB DNAJC9 IPPK PLEKHA5 ERCC6L2
BDNF MAP2K6 WDR1 KLHL22 RIBC2 H2BC4 CEMIP RFX1 EDEM1 PDZRN3 OCRL ANKRD13A SOS1 PCYT2 RBBP8 PDIA4 SKP2 COL1A2 ALG5 MIPOL1 XPO4 GDI2 H2BC15 USP33 NHS
RGMA RASSF3 IGF2BP3 SOX12 PRPSAP1 ACSF3 KIAA1549L MVD FDFT1 TTC7B SLC8A1 SRCAP RAB5C PTK2 DIRAS1 ARMC1 DDR2 FBN1 RUNX1T1 PEX2 ARHGEF7 VAPB IDI1 PTS PRTFDC1
MYLIP DENND1B TSPAN5 LRRC37B DMXL1 CAND2 AHDC1 B3GLCT PLEKHG3 DPY19L3 IER5L BCAP31 FAF1 BMPR1A MYO18A PPP6R3 HMGN3 PDGFRB CTDSP1 MPRIP CTIF GAP43 PAK4 CASK CDH4
MAP3K6 SPATS2L HSPA4L HERC2P9 SSH2 ATF7 DYNLT2B ARHGAP33 METTL2B RNF213-AS1 FAH SREBF2 BNC2 PRH1-TAS2R14 RTEL1-TNFRSF6B E2F2 SLC7A1 ANKS1A CPS1 OGT LETMD1 GOLGA8B LINC00632 NHERF2 IQSEC1
MEGF6 PPM1G SLC38A11 METTL17 TACC2 EHBP1 DRC8 H1-1 RSRC1 ESR1 CD109 MIDN TES SHB TRAF5 PAQR7 SLC25A14 CCNY RGS4 SLC25A43 CCNT1 DIAPH3 SH3KBP1 BTBD9 SGIP1
MPC2 GRIA4 SPEG TOX MAP4 RALB NMT1 ALG14 UNC13B SLC37A3 ABHD17C OGG1 ATG10 ZDHHC14 WNT5B MTCL2 IGFBP4 POLR2J3-UPK3BL2 BRD4 RHBDD1 RPTOR PLEKHG1 MAGED1 EPS15L1 CUX1
FOXK1 LINC02511 SAE1 NID1 EIF3K LOC100996437 UBAC2 TTC23 FBN2 PACS1 PLCB4 HIP1R PCNT HDAC7 H6PD EML1 TNIK ARHGAP18 APBB2 TEAD1 MSX2 ALYREF GTPBP3 INTS10 KIF16B
SOX13 CHID1 ZNF618 FGD1 UBA2 KCNN2 CNTLN DSTN KRT19 GAS1 TOP1MT WDR24 MYCBP AAGAB COBLL1 CACHD1 PLXND1 COPZ1 ARAP3 PSPH ERF RNU5D-2P KHSRP PPIL1 PEPD
USP30 FBLN7 SSBP4 MALL NTAQ1 ANKRD33B NMT2 SMAD6 MEF2B BORCS8 WDR5 DIP2C EXOC2 EPB41L2 TTC21B PRR5 NCOR2 PDXDC2P-NPIPB14P AREL1 MCM8 STON1 RRM2 FRMD4A LMAN2 OSGEP
SLC20A2 CEP104 ANK2 ALDH1A2 MIR4435-2HG FADS2 CDK5RAP2 SASH1 LDB1 SMYD2 SLC38A12 SLC25A29 FARS2 CTBP2 SFT2D2 RAC3 ITGA11 WFDC1 XBP1 BOK CALD1 NHERF1 YWHAQ LAMA2 SLCO4A1
TRAIP SLC19A1 H1-5 CA12 H2AC7 SLC25A1 ADAMTS1 GRK5 SLC2A9 PARN MFAP4 NSUN6 TMEM165 CTNNBIP1 UTRN PAQR5 GABPB2 RAB3B CENPM SENP7 B4GALT3 TBCD ERCC4 PGAP3 MCTP2
VAX2 SND1 SKAP2 PLCD3 SMAD4 CENPX DAZAP1 ATAD3A CORO7-PAM16 ZDHHC3 PYCR1 RORA HCG17 RGMB ASCC3 GUCY1B1 CDC45 TMEM126A GLIPR1 MRTFA PCBP2 ITGB3BP PLEC FSD1L PXK
CASTOR3P ANKFY1 CLIP1 DYNC2I2 ARMC5 TCF25 PKD2 HELLS LOC105376156 ST7-OT3 ABL1 UNK STK11IP TCF7L2 DERL3 FHL1 PET100 HDAC5 SCHIP1 THOC5 PSAT1 CCDC34 GLYCTK SAMD1 CDKN2D
ALPK2 PTPRF TSPAN15 FENDRR USP54 GAK HNRNPH1 MORN1 SIPA1L1 MMS22L PLPP4 PIGU FN3KRP XYLB ABI2 MTA1 LRP5 LPCAT1 RHBDF1 LRRK1 DOK6 PDE7B PUSL1 PMF1-BGLAP NUMBL
SLC16A7 SLC9D1 TENM2 CUTALP H1-4 ARAP1 GNL3L MAP2K1 GINS1 ZNF335 PRKN USP20 TMEM120B SSC5D ALMS1 PIGG ZDHHC16 ZNF496 FUS LGALS3 IDH1 HDLBP PDXK ANKRD11 ZC3H7B
PLCXD1 DPF3 RCOR1 MIR3143 TOPBP1 SERGEF PRRX1 MAF ICOSLG AFG1L SLC6A9 MBTPS1 LPIN3 SGK3 GLI1 PSD3 TLE4 CORIN STYX NRG1 MKI67 APPL1 MVB12B HSPB7 SRPX
UACA MAP9 DOT1L NAPB PBX3 TNS3 ACSL4 RCN1 TMEM267 XPOT DLG1 SLC39A11 SYNE3 ITGB8 EML4 APCDD1 RFC5 COL21A1 MEIS1 ID1 SETD3 COL1A1 ALG11 H2BP1 RTEL1
NOL10 CNDP2 OXNAD1 LOX TAMM41 EEFSEC H3C15 STMN2 EYA3 DPP4 MINDY1 PPP1R3C COL15A1 DENND1A TSC2 CARD8 NTM SEMA3D AP2M1 CLYBL CFAP44 KDM2B ING5 TOM1L2 CPQ
RPP30 WARS2 H4C3 H1-2 TRRAP ETNK1 ADORA1 WNT5A PLEKHM2 NFASC TTTY14 PDAP1 TYMS COL6A3 EHD3 RALY MPND ARHGAP26 CLPB GINS2 CLEC16A FKBP14 ZNF141 SLC38A10 THBS2
GMEB2 EPN2 SFXN2 OSR2 PPP2R5E DNAAF5 H4C8 DDX11 HECTD2 NDEL1 D2HGDH BAZ2B PPP4R1 TCF20 PPT2 XRCC5 ASNS PAAF1 FLNB DELE1 PPP2R1B METTL15 ANOS1 IQCK MAP4K4
SLC38A6 FUT5 CASP12 UBE2M DDX17 SDCCAG8 SLC35D4 MEIS2 KCNG1 SUN2 IGFBP5 INVS JAZF1 PRKCE PRCP ACTN4 VEZT FAIM SETBP1 KDELR2 SIN3B ASTN2 SLC16A2 FERMT2 FMNL2
BMP1 SNRNP25 SPTAN1 MCTS2 KLHDC4 HNRNPL PARVB CCM2 RANBP3 SFSWAP H2BC26 KIAA0513 SP2 PIBF1 NTNG1 ADCY3 H4C16 HCFC1R1 PHKA2 ATF7-NPFF LTBP4 PON2 GPSM1 LRRC15 QKI
MORC4 NUDCD3 DDX39A GAS6 SDC3 MAN1C1 ERGIC1 ELOVL5 TMEM200B NAALADL2 INTS11 TAF2 PLAG1 VEGFA TRAPPC2 CIRSR TMEM18 ATG4C TLN2 PRORP PABPC4 YLPM1 CREB3L2 SNTG2 ACIN1
CDKN2C SPICE1 MATCAP1 CAMK1D ZMYM4 FTO NMRAL1 IFT140 CDKAL1 SCD5 TSLIG1 HARS1 PRR16 ALDH1L2 RHOJ CDCA7L ARHGEF10 EXOC3 DOLPP1 MASP1 FAM234A TYK2 HTT TFAP2C KIAA1217
SCAMP2 CREB3L1 WIPF1 INPP4A DNAJC4 NQO2 PLP2 SPRY1 GARNL3 UCKL1 AUH GNAZ CHAF1A CTDSP2 TMEM135 METTL16 STIL ITGA9-AS1 INTS7 VTI1A CD248 KCNK2 CHCHD6 MIRLET7BHG MCC
GREM2 TFDP1 FZD6 NKTR PMPCA LRIG3 COL6A1 PSMB7 ZNF575 GASK1A NDUFA13 COPS5 GNG12 COMMD7 RARG RGS12 SLC31A1 BTRC FASN ZNF516 TMEM80 PLPP5 TRIM62 ASAP1 PMM1
PRRC2C ACP3 TPRKB GLCE KIF15 RCBTB2 APOO CAPZB PRR4 CIB2 USP48 MYO10 WDR27 PPARD GTF3C1 CCDC57 WLS TMEM65 PLEKHG2 CACNA2D1 FLRT2 TRAPPC12 NCAPG2 FAM228B FBXL17
FOXP2 NCLN GNAI1 PIGQ NF2 STK24 TRAPPC9 TECPR1 TTC8 CABIN1 MXD4 DYNC1LI2 ARHGAP22 RNF121 ZGRF1 TNS1 OSBPL10 RNASEH2B PPP1R37 HNRNPDL STX8 DDHD2 CTDSPL BBX BUD13
MSI2 BET1L TMEM263 NFYC SNPH ADGRL1-AS1 TEAD3 CCDC102B MLEC NIBAN1 ATXN1 SGCD VPS13D ST7-OT4 HCG18 DOCK1 LDLRAP1 SEC16B DPYSL3 GLIS3 H2AC11 LDB2 HDAC8 SIX1 PTGS2
CCDC183-AS1 CNOT6 RALGAPA2 MAPK3 MYEF2 HGF HDAC4 GPR161 APBA2 BBS1 TNFSF12-TNFSF13 CXCL12 P3H1 CASP4LP MPST TENT2 MPP3 ANTXR1 NPHP4 COL11A1 PTBP2 DCPS PSTK CALR CCDC149
LSAMP ARFGAP2 MPP1 GDAP1 LIMS1 RPRD1A FERRY3 STK40 DCUN1D2 INO80E PRKACB SFI1 GALNT10 ME1 EBP ULK4 POFUT2 R3HDM1 PTPRA PDGFRA MECOM PTPRN RTTN SLC17A9 LOC105372522
ASAP2 IFFO1 CCDC14 CERCAM CHN1 EEF1AKMT2 OLFM2 GLI3 LOXL1 PRR12 MSRB3 SMCO4 PDXDC1 ATG4B CCZ1P1 PREP UQCC1 COG5 TMEM8B MIB2 GRIK2 MAGI2 ADSL ICA1L PTPRK
NUBPL OSTC AP2A1 ARID1B KRTAP2-3 PXN-AS1 LAMA4 TBL1XR1 SMG5 SEC24D KMT2D ATXN7L1 WASF2 BLM H2BC5 ENOX1 NDUFA11 OSBPL3 ZHX1-C8orf76 UVRAG DOCK7 THADA CHPF2 CXXC5 CCDC9B
CSNK1G3 DONSON CEP57L1 TBX2 DPH6 PACSIN2 SOCS3 KLF4 CORO7 GTF2IRD1 TBC1D5 H1-3 MYBL2 MBD6 ASS1 SP1 DFFB CARS1 MIGA1 TMEM117 PRDM5 MON2 BCL7B CDYL TSPAN13
CLIC4 CCBE1 WDR18 KLHL25 TYRO3 TPCN2 ZRANB3 NR2C2 RIMS2 PITPNM3 KCTD9 HPCAL1 MACROH2A1 SOCS2-AS1 RAB11FIP2 MBOAT2 KALRN MSRA LOXL4 NOC2L INPP5A B9D1 INKA1 SMCHD1 EPM2AIP1
HMGA1 SLIT3 NDUFA10 ISM1 TENM4 POLA1 AXIN1 FZR1 SCAPER EIPR1 MAST4 CORO2B TATDN2 GK PRUNE2 H2BC13 IFT74 FDPS MAMSTR PCSK9 ITPK1 PANK4 TDRD3 TRIB2 TRMT44
SYNE1 NRL MEOX2 LMNB1 ADAMTSL1 COL13A1 SCAP TNFSF12 SPECC1L-ADORA2A MGAT5B STT3B MFSD8 MEG3 VRK1 TAFA5 TANGO2 SKIC3 GNPAT RREB1 ITGA8 COPG2 NDRG4 GATD1 ACVR2A CDC42EP5
CHD9 ADGRB2 NBEA NUDT8 ADAMTS19 R3HDM2 THSD4 ESYT2 NDE1 EFEMP1 CD99L2 NADK SYMPK TMEM129 SMG1P3 TRMT9B ADNP FCHSD2 MIR574 ITFG2 MIR152 SEMA3A MED8 CDK17 COG7
ZNF346 CYP20A1 CC2D1A HEMK1 SPC25 H3-7 SULF1 CAPN5 MRTFB ACSS2 REV3L HIP1 MAP2K2 SPIN1 POP5 DCBLD1 RNLS SLC9A7 LINC01278 PCLAF MBNL2 TMCO4 CACNA1A AMIGO3 TNFRSF19
H2BC21 SEPTIN11 APMAP IRX3 POLR1E TRERF1 HDAC6 TENT5B KATNIP ZC3H3 CHST3 VAV2 UBE3D PHACTR1 TM9SF4 LMBRD1 DROSHA CENPN DIS3L2 RP9P PER3 MED22 CHAC1 PYROXD1 CUTA
MIR381HG GRAMD4 PRKAR1B NR2F2 MIR4479 VPS16 PTMA RABEPK MED13L VASH1 NSMCE2 SLFN11 IFT88 SEPTIN9 DSN1 B4GAT1 OSBPL5 PSME4 FBXL4 AUTS2 SVIL DAGLB PCSK7 MBOAT1 SLC25A10
ATG4A UBXN11 PITRM1 TMEM168 NXN ARHGAP1 MXRA7 ZNF75D STRIP1 GPC4 KIF26B MINDY4 CEP43 GULP1 SMARCA2 CSDC2 PSRC1 ZSWIM6 MELK CTPS2 CLCN6 CHSY1 MRPL32 SPECC1L RABL6
WDR70 STXBP6 UBE2E2 MICAL3 CADPS TRPS1 CRELD2 TP53INP2 LMF1 EOLA2-DT MED16 ZFP36L2 MCU WDR76 AVEN SDK1 POLE2 CTNNBL1 NUP85 POC1A LURAP1L PPIP5K2 LARP7 STK32B TMEM131
LMOD1 THOP1 KANK1 BEND6 CCDC91 CC2D2A TANC1 CAPN1 NTHL1 UGGT1 TMEM242 PDE8A KRT8 SCMH1 MMAB MEX3D EXD3 BLTP1 DNM1 GINS4 SNX11 PACS2 FOXF2 FRAS1 AHI1
PPIL2 PLA2R1 CES4A ST6GALNAC3 CLDN11 PMS2P4 MED14 MAPK8IP3 HS6ST1 YY1AP1 MLXIP IRAG1 NCKAP5 ZYG11A PLEKHA8 NACC2 TOX2 LIMK1 TSPAN9 CAMK2G PLK1 PHF19 SPECC1 ARSB ZNF532
POLK VAC14 CAPS2 BICRA KDM4C SEC16A TKT MYO9A OPCML VWA8 COQ2 NHEJ1 COL18A1 EVA1A IDH2 ZFP36 PHETA2 MIPEP WDR33 HSP90B1 MICALL2 MACROD2 SPDL1 KATNBL1 RNU5D-1
GPC6 STXBP5 YAF2 RSU1 DAPK2 LASP1 ALDH18A1 GALNT6 PDK1 RPL13P5 RBIS KCNMA1 ZNF236 STK10 PLXNA2 EPHB3 MAML2 CIC BSG RAD51 KRI1 FST POLR2J2 PDPK1 MTMR1
CKAP5 FAM151B MED24 KIF24 ZCCHC24 CDK2AP2 MGAT5 MYB ISOC2 NBAS ANKMY2 CTBP1 PRIM1 LOC101930112 TYW1 COL14A1 LRRC27 LIPT1 EBAG9 GLIS1 DNAJC15 S100PBP C1orf174 MAGEH1 TXNDC16
DLG5 JAM3 LMBR1 PALLD INTU LRRC8C SLC6A8 SDF2L1 RAPGEF6 KAT6B MYO9B ROBO2 NEK6 SNRPG MIR138-1 ARMC9 PTPN4 CEP128 MAB21L1 RAPGEF1 TNFRSF11B COL16A1 HSPA5 PCMTD2 ETV6
FAM120B NCK2 ITSN1 SOCS2 MRGPRF TBX5 C1RL RBM34 CBR3 RHOA UBE2E3 GBF1 MAGED4 PDLIM7 TTC3 BTD MAGI1 RAD54L MECR TASP1 TRIM66 GPSM2 CADM1 RAD18 WNK1
VEPH1 PAFAH1B1 H3C12 BACE1 IL17RE TBL1X RASA3 EIF4EBP1 DIO2 SLC25A13 IMMT CLIP2 CAMK4 PRKAR2B LRRN4CL FMN2 SNX24 ARHGAP6 MRPS6 BCR KAT6A PRRT2 FOXK2 MVK TTC27
RNA5SP21 KIRREL3 EIF4G3 CACTIN RAD51D LRRC20 ADD1 SFPQ RBM3 ASPSCR1 PRKG1 CMSS1 TENM3 COL3A1 GARS1 ATP9A ARHGAP19-SLIT1 ZFAND3 TRIM37 MYO5A RXRA ADGRA2 MMP11 PHTF2 STIM1
CSRNP3 SARS2 BNIP1 EEF2K RCAN2 NAV1 DLEU2 TBC1D32 EEIG1 NCAM1 ANK1 EXOSC10 ATP9B SLC6A17 COL8A1 ZNF333 CDIN1 DPP4-DT NCOA2 KRABD1 GPC1 FBXL19 ARL15 TENT5C COL23A1
KPNA3 SERPINH1 EVL PDSS2 MXD3 FARSB ARHGAP24 SUZ12 ARHGAP35 LRP1 JPT2 PLXNA1 LOC101930071 PCDH18 ZNF781 ITGA10 AIG1 GRK2 PAPPA LRP8 APIP SLC12A2-DT CEP112 COL5A3 PEG10
LIG1 MTMR2 SMG6 ELFN2 TTBK2 PCCA TRAPPC3 CDC7 SLX4IP UMAD1 BZW2 SLC23A2 IMP3 KHDRBS1 TMEM209 PIGN HERC1 COL4A2 IQCE MIR199A1 SFXN5 H2AC6 LOXL2 AKAP10 ARHGAP10
SAMM50 ANKRD44 TCF7 SMYD3 CS UBR3 GALNS MCEE SMAP1 RNF152 STK36 H2BC12 PIP5K1C NDC1 DCLK1 ARHGAP42 JAK1 C12orf43 UBA6-DT HS3ST3B1 MEMO1 KMT5A CCNE2 H2AC21 TROAP
SNAP25 ZNF10 TSPAN14 AGPAT3 RBM19 ZEB1 SNTB1 DOP1B VDAC2 H2BC18 SEMA6A USP40 CFAP410 LARGE1 KIRREL1 ATG7 MAML3 ATP11C COMMD9 WDR90 TGOLN2 WNT2B ARHGAP19 CDC27 HIPK2
NPEPPS WWC3 ACTN1 TBC1D1 VPS50 TMEM106A PFKL SAMD4B EHBP1L1 RAB11B TRDMT1 TMEM97 PEAR1 CD44 PBX1 PHGDH ADAM12 SQLE FBXL7 CRADD MAGED2 EHMT1 ISCA2 COMMD1 CENPO
AP1B1 KDELR3 GALNT2 GLI2 NTMT1 RRP7BP HTR2B SIN3A CYB5B NREP GUCY1A1 XRCC1 MAZ SEC13 GGN AHSA2P GOT1 KCNAB3 SH3GLB2 FAM114A1 LMNB2 NPRL3 FAR1 TCF3 ANXA11
BMPR2 PIK3R1 FAM20A PRDX6 SSBP2 TNC U2AF1L4 RPL21P75 LINC01397 HMGCR COL27A1 POLE4 PIGK P3H2 ADAMTS15 SLC9A9 TMTC1 LSS GNG8 TSNARE1 VDR GPALPP1 DPYD ORC3 MYADM
CTDNEP1 GSE1 ITPKC MAPK10 SH3RF3 CRABP2 TBC1D22A COL5A1 TMEM143 SUPT3H ZNF397 LRP11 AFF3 SIPA1L2 PPP1R12B TTLL5 CORO1A NBEAL1 RBM10 ZC3H12B ENAH TUBA1A CBLB ACSF2 STON1-GTF2A1L
KIZ COPE LIMS2 NFIC ZNF598 KIT CRTC1 ZNF865 FAM111B SMARCA4 KDM4B POSTN HECTD4 GIGYF2 GPT2 SLC35G2 IRAK3 TANC2 FLJ12825 SH3RF2 EIF3H ECHDC2 ZNF512B BMPER ETFA
CWF19L1 SLC25A37 NID2 ZZEF1 SHLD2 PCNX2 NCBP1 RPS7 CENPP SATB2 GOLGA3 SPOCK1 EXT2 NFAT5 R3HDM4 MYLK HAUS7 ZNF766 ZNF644 COLEC12 MRI1 XPO7 LINC00517 CSNK1G2 GTF2IP4
SPHKAP MTCL1 TBC1D24 DEPP1 RAB24 PPP1R21 EBF3 ARID5A IKBKB ZMIZ1 H3C4 ROR1 MUS81 STAMBPL1 FHIP1B MAD1L1 SLC10A7 EPHB2 MSMO1 WWOX MGMT CLMP LYRM4 FANCI WDR37
DENR INSYN2B NT5C2 DERA GSK3B FUZ HNRNPR SARS1 SLC25A16 ZNF827 KAZALD1 SHROOM2 CCDC125 HDGFL2 A1BG-AS1 AGL LPP PRADC1 SFXN4 ATPSCKMT AARS1 GAS7 SOCS1 SSR1 AKAP6
SELENON CZIB TTYH3 CBARP HNRNPA1 STAU2 KRCC1 KRABD4 TMEM39A DGKH CBFA2T2 COL6A2 STRA6 SYNGAP1 PARVA NHSL2 ERI3 PDK2 CYTOR PCDHGB3 GOLGA2 ABCC5 SNX29 DNAJC16 CAMTA2
COMMD10 PHKB TRAK1 DPCD SMAD3 SAPCD2 POMT2 SNX18 GPCPD1 TUBGCP2 UST THOC6 AFMID SHLD1 PRKCSH PMF1 TTC28 ANGPTL2 MLLT1 ADAMTS7P4 SRBD1 PKD1 ANG HCFC1 DHCR24
MTOR PTPN14 GUCY1A2 MMP17 INSIG1 ZFHX3 COA8 IFT27 PVT1 NPM3 EPG5 CACNA1C-IT2 ITGA1 MEAK7 ABHD17A TWIST2 ZNF718 PGGHG HGSNAT AP3M1 ZHX3 HSPG2 PAK3 WDTC1 AGFG1
TMEM200A IGFBP3 HLCS MRPL48 SREBF1 TTLL11 EXOSC8 H2BC12L CAV1 ARL3 OTULIN SMG9 VCF1
